valinomycin
Homo sapiens, DSigDB

Evidence: expression signature from Connectivity Map microarrays

Down in MCF7 cells (10):
- P2RY6 (pyrimidinergic receptor P2Y6)
- RET (ret proto-oncogene)
- EGLN3 (egl-9 family hypoxia inducible factor 3)
- ZC3HAV1 (zinc finger CCCH-type containing, antiviral 1)
- JMJD6 (jumonji domain containing 6, arginine demethylase and lysine hydroxylase)
- FEN1 (flap structure-specific endonuclease 1)
- HSPA1B (heat shock protein family A (Hsp70) member 1B)
- HSPA2 (heat shock protein family A (Hsp70) member 2)
- CDC25A (cell division cycle 25A)
- HSPA1A (heat shock protein family A (Hsp70) member 1A)

Up in MCF7 cells (94):
PMAIP1, CEBPB, MIR612, PPP1R15A, SLC1A4, H4C15, ATXN1, FYN, H3C4, MAP1B, H4C16, CD55, NFIL3, H4C1, ATF3, GRB10, ZFAND1, VLDLR, CEBPG, H4C4, TES, SLC7A1, LMO4, H4C6, GIT2,
CDC42EP1, H4C5, CLIC4, H3C2, H4C12, GADD45A, GADD45B, PPM1E, JUN, H4C3, LRRC8D, ARHGEF2, CBX4, KLF9, GPR87, DDIT3, TMEM268, H4C9, RHOBTB3, H4C13, ATP2C2, DLX2, NEAT1, H3C10, MYC,
ASNS, EGR1, CLGN, MAFF, BHLHE40, OGT, H4C14, MOCOS, TNFRSF10B, PSPH, H4C8, IFRD1, LARP6, STC2, H3C12, AMOTL2, DDIT4, H3C3, PCK2, GTPBP2, H3C6, NAV2, RNF41, TMEM231, NUPR1,
H3C1, H4C2, H3C7, TRIB3, TSC22D3, MARS1, INHBE, PHLDA1, VEGFA, TXNIP, H4C11, SLC7A11, HSPA13, AREG, H3C11, GDF15, H2AC7, H3C8, CHAC1

Down in PC3 cells (15):
- ORC1 (origin recognition complex subunit 1)
- PALMD (palmdelphin)
- MSH6 (mutS homolog 6)
- BCL7A (BAF chromatin remodeling complex subunit BCL7A)
- HSPA2 (heat shock protein family A (Hsp70) member 2)
- SOX9 (SRY-box transcription factor 9)
- ADRB2 (adrenoceptor beta 2)
- INSIG1 (insulin induced gene 1)
- CCNE2 (cyclin E2)
- SPRY1 (sprouty RTK signaling antagonist 1)
- MAP2K6 (mitogen-activated protein kinase kinase 6)
- FEN1 (flap structure-specific endonuclease 1)
- CDC25A (cell division cycle 25A)
- ZC3HAV1 (zinc finger CCCH-type containing, antiviral 1)
- DEPP1 (DEPP autophagy regulator 1)

Up in PC3 cells (95):
AARS1, AMIGO2, AREG, ARHGEF2, ASNS, ATF3, ATF4, ATXN1, CARS1, CBS, CD55, CDC42EP3, CDKN1A, CEBPB, CEBPG, CHAC1, CLIC4, CTH, CXCL2, CXCL8, CYP1A1, CYP1B1, CYTH2, DDIT3, DDIT4,
DLX2, ECM2, ELF3, FGF2, FHL2, FUT3, GADD45A, GARS1, GATA6, GDF15, GK, GTPBP2, HERPUD1, IL33R, INHBE, JAG1, JUNB, KDM7A, KLF4, KLF5, KRT34, LARP6, LOC100653049, MARS1, MOCOS,
MTHFD2, NFIL3, NIBAN1, NNMT, NUPR1, PAWR, PCK2, PDE4D, PHGDH, PHLDA1, PMAIP1, PPP1R15A, PSAT1, PSPH, PTGFR, PTGS2, PTX3, RNF19B, RNF41, RPS6KA2, S100P, SARS1, SHMT2, SLC1A4, SLC30A1,
SLC3A2, SLC43A1, SLC7A1, SLC7A11, SLC7A5, SMOX, STC2, TGIF1, THBD, THBS1, TMEM268, TNFSF15, TRIB3, TSC22D3, TUFT1, UPP1, VEGFA, XBP1, YARS1, ZNF419
